Set: Plicamycin_NCI-H23
Species: Homo sapiens
Database: Harmonizome dataset Tahoe Therapeutics Tahoe 100M Perturbation Atlas
Description: Plicamycin perturbation in NCI-H23 cell line (Tahoe Therapeutics)
Set type: drug perturbation
Association: gene-drug perturbation associations by differential expression of gene following drug perturbation
Measurement: gene expression by RNA-seq

Increased expression (100):
AKAP12, ITPR2, RAD51B, PCBP2, THSD4, KCNMA1, MCL1, SHANK2, HMGA2, TANC2, IMMP2L, SMAD3, VIM, ZCCHC7, AFF3, SCD, PTPRN2, FMNL2, TPM3, MTHFD1L, PDE10A, ATXN1, PTMA, GRAMD1B, EEF2,
AEBP2, WWOX, AGAP1, PDE4D, FNDC3B, EGFR, RNF213, PRELID2, RYR3, DNAJC5, GBE1, LOXL2, DENND1A, RABGAP1L, PITPNC1, CEP250, RERE, HDGF, EXOC4, RPS18, DIAPH2, ERC1, ADARB2, ERO1A, RPL3,
HDAC4, DDX39B, EPAS1, HSP90AB1, TBC1D5, SHB, TAS2R14, UBAP2L, SMIM44, COPA, ITSN1, ANKRD36, NHS, ZBTB20, MACF1, CSGALNACT1, SND1, HNRNPA1, LPP, SUPT3H, PRH1, PTK2, ARB2A, KIRREL1, SAMD4A,
PFKP, ATRX, R3HDM2, POTEF, MSI2, TPM2, LGALS12, RPS4X, CUX1, TBC1D22A, NTSR1, KCNQ5, BABAM2, PHF14, TMEM14B, CACNA1A, CTNND1, GNB1, PRKCE, BNC2, CSDE1, ETV6, DOCK5, RBM25, FDPS

Decreased expression (100):
- TFPI2 (tissue factor pathway inhibitor 2)
- GAPDH (glyceraldehyde-3-phosphate dehydrogenase)
- TXNRD1 (thioredoxin reductase 1)
- KPNA4 (karyopherin subunit alpha 4)
- NIPBL (NIPBL cohesin loading factor)
- CALM2 (calmodulin 2)
- RTN4 (reticulon 4)
- MKI67 (marker of proliferation Ki-67)
- KDM3A (lysine demethylase 3A)
- ACTR2 (actin related protein 2)
- PABPC1 (poly(A) binding protein cytoplasmic 1)
- TM4SF1 (transmembrane 4 L six family member 1)
- NCAPD2 (non-SMC condensin I complex subunit D2)
- CLTC (clathrin heavy chain)
- SLC2A3 (solute carrier family 2 member 3)
- KTN1 (kinectin 1)
- PHIP (PHIP subunit of CUL4-Ring ligase complex)
- TOP2A (DNA topoisomerase II alpha)
- YWHAZ (tyrosine 3-monooxygenase/tryptophan 5-monooxygenase activation protein zeta)
- POLR2A (RNA polymerase II subunit A)
- TAX1BP1 (Tax1 binding protein 1)
- ELL2 (elongation factor for RNA polymerase II 2)
- YBX3 (Y-box binding protein 3)
- RPS2 (ribosomal protein S2)
- ARL6IP1 (ARL6 interacting reticulophagy regulator 1)
- KIF5B (kinesin family member 5B)
- MYL12B (myosin light chain 12B)
- WNK1 (WNK lysine deficient protein kinase 1)
- DDX5 (DEAD-box helicase 5)
- ZFAND3 (zinc finger AN1-type containing 3)
- CAPZA1 (capping actin protein of muscle Z-line subunit alpha 1)
- PPFIA1 (PPFI scaffold protein A1)
- IGF2BP3 (insulin like growth factor 2 mRNA binding protein 3)
- RB1CC1 (RB1 inducible coiled-coil 1)
- RPS15 (ribosomal protein S15)
- HNRNPK (heterogeneous nuclear ribonucleoprotein K)
- PPME1 (protein phosphatase methylesterase 1)
- PRRC2C (proline rich coiled-coil 2C)
- RPL38 (ribosomal protein L38)
- VDAC1 (voltage dependent anion channel 1)
- HSPA8 (heat shock protein family A (Hsp70) member 8)
- MAP3K2 (mitogen-activated protein kinase kinase kinase 2)
- FBXO11 (F-box protein 11)
- MTPN (myotrophin)
- GOLT1B (golgi transport 1B)
- TPT1 (tumor protein, translationally-controlled 1)
- NFAT5 (nuclear factor of activated T cells 5)
- RAB10 (RAB10, member RAS oncogene family)
- RPL12 (ribosomal protein L12)
- HSPA5 (heat shock protein family A (Hsp70) member 5)
- ZFR (zinc finger RNA binding protein)
- GPHN (gephyrin)
- IGF2 (insulin like growth factor 2)
- FUS (FUS DNA/RNA binding protein)
- RPS21 (ribosomal protein S21)
- OGA (O-GlcNAcase)
- KDM2A (lysine demethylase 2A)
- SPAG9 (sperm associated antigen 9)
- ATP1B3 (ATPase Na+/K+ transporting subunit beta 3)
- CCND2 (cyclin D2)
- BZW1 (basic leucine zipper and W2 domains 1)
- BRD2 (bromodomain containing 2)
- STAT1 (signal transducer and activator of transcription 1)
- CCT4 (chaperonin containing TCP1 subunit 4)
- CTTNBP2NL (CTTNBP2 N-terminal like)
- EIF4A1 (eukaryotic translation initiation factor 4A1)
- WBP11 (WW domain binding protein 11)
- TEAD1 (TEA domain transcription factor 1)
- H3-3B (H3.3 histone B)
- XPO1 (exportin 1)
- PPP2R5E (protein phosphatase 2 regulatory subunit B'epsilon)
- RECQL (RecQ like helicase)
- EIF4G2 (eukaryotic translation initiation factor 4 gamma 2)
- SRP72 (signal recognition particle 72)
- SRPK1 (SRSF protein kinase 1)
- TWF1 (twinfilin actin binding protein 1)
- SCAF11 (SR-related CTD associated factor 11)
- PLCB4 (phospholipase C beta 4)
- ACTG1 (actin gamma 1)
- DLGAP5 (DLG associated protein 5)
- BRWD3 (bromodomain and WD repeat domain containing 3)
- BUB1 (BUB1 mitotic checkpoint serine/threonine kinase)
- OSBPL8 (oxysterol binding protein like 8)
- NFE2L2 (NFE2 like bZIP transcription factor 2)
- ITGB1 (integrin subunit beta 1)
- RPS29 (ribosomal protein S29)
- AFF4 (ALF transcription elongation factor 4)
- SEPTIN7 (septin 7)
- RPLP1 (ribosomal protein lateral stalk subunit P1)
- RUSC2 (RUN and SH3 domain containing 2)
- STK4 (serine/threonine kinase 4)
- CUL4B (cullin 4B)
- HNRNPU (heterogeneous nuclear ribonucleoprotein U)
- ANKRD12 (ankyrin repeat domain 12)
- UBE2D3 (ubiquitin conjugating enzyme E2 D3)
- ARID2 (AT-rich interaction domain 2)
- MIS18BP1 (MIS18 binding protein 1)
- WDR45B (WD repeat domain 45B)
- XRCC6 (X-ray repair cross complementing 6)
- CKAP2 (cytoskeleton associated protein 2)
